# LJP006 A549 24H-PD-0325901-0.37

Organism: Homo sapiens
Source: Enrichr library LINCS L1000 Chem Pert
Set type: genes differentially expressed after treatment with a drug or compound
Resource: https://clue.io/

Up-regulated or higher (93):
MT1E CRYAB PLAAT3 SERPINE1 ANG TXNIP ISG15 MAF GABRP SULT1A1 MT1X COBL SDC4 TSKU ABAT HK1 PRKAR2B HLA-C HLA-B EFHD1 RASGRP1 FBXO2 COL4A1 PSMB8 PCSK5
RASSF2 RBP1 PLOD2 KRT5 KRT7 MFAP5 PXDN SHTN1 AZGP1 KRT14 STAT3 CD36 BST2 SYBU IFI6 ATP9A FXYD3 IFI44L NR3C1 MX1 ACADVL GLUL SLC6A8 KRT17 EGFL6
STK26 LBH TSPAN1 CA12 GDPD5 IKZF1 BBOX1 SYNGR3 TRIM29 FOXO1 CSF2RB TPD52L1 ASS1 KRT6B IL32 TF PDZK1IP1 VAV3 TMT1A TAX1BP3 CFB LEPR RNASE4 PLEKHB1 LAMA3
CDO1 RCAN1 HOXA5 IFI27 TNFSF10 DDX3Y RNASE1 DEPP1 CLU LITAF IRF9 CYP1B1 SERPINA3 LOX HMOX1 MTSS1 EFEMP1 LDOC1

Down-regulated or lower (53):
- A2M (alpha-2-macroglobulin)
- B4GALT6 (beta-1,4-galactosyltransferase 6)
- BCHE (butyrylcholinesterase)
- C7 (complement C7)
- CCNB1 (cyclin B1)
- CCNB2 (cyclin B2)
- CCND1 (cyclin D1)
- CDC25A (cell division cycle 25A)
- CDC6 (cell division cycle 6)
- CRISP3 (cysteine rich secretory protein 3)
- CTNNAL1 (catenin alpha like 1)
- DES (desmin)
- DUSP4 (dual specificity phosphatase 4)
- DUSP6 (dual specificity phosphatase 6)
- ECM1 (extracellular matrix protein 1)
- EMP2 (epithelial membrane protein 2)
- ETV1 (ETS variant transcription factor 1)
- EXO1 (exonuclease 1)
- FLRT2 (fibronectin leucine rich transmembrane protein 2)
- HOPX (HOP homeobox)
- IARS2 (isoleucyl-tRNA synthetase 2, mitochondrial)
- ID1 (inhibitor of DNA binding 1)
- IER3 (immediate early response 3)
- ITM2A (integral membrane protein 2A)
- KIF18B (kinesin family member 18B)
- KLK11 (kallikrein related peptidase 11)
- MAD2L1 (mitotic arrest deficient 2 like 1)
- MAL (mal, T cell differentiation protein (MAL blood group))
- MMP9 (matrix metallopeptidase 9)
- NT5E (5'-nucleotidase ecto)
- ODC1 (ornithine decarboxylase 1)
- PCP4 (Purkinje cell protein 4)
- PCSK1 (proprotein convertase subtilisin/kexin type 1)
- PHLDA1 (pleckstrin homology like domain family A member 1)
- PHLDA2 (pleckstrin homology like domain family A member 2)
- PLK1 (polo like kinase 1)
- PLN (phospholamban)
- PRKCH (protein kinase C eta)
- QPCT (glutaminyl-peptide cyclotransferase)
- RFC3 (replication factor C subunit 3)
- RFC5 (replication factor C subunit 5)
- RGS1 (regulator of G protein signaling 1)
- RGS2 (regulator of G protein signaling 2)
- SPC25 (SPC25 component of NDC80 kinetochore complex)
- SPRY1 (sprouty RTK signaling antagonist 1)
- SPRY2 (sprouty RTK signaling antagonist 2)
- SPRY4 (sprouty RTK signaling antagonist 4)
- ST3GAL5 (ST3 beta-galactoside alpha-2,3-sialyltransferase 5)
- STEAP1 (STEAP family member 1)
- TFPI2 (tissue factor pathway inhibitor 2)
- TSPAN7 (tetraspanin 7)
- TSPAN8 (tetraspanin 8)
- TTN (titin)
